# NTSR1 knockdown 96h HEPG2

Organism: Homo sapiens
Source: Enrichr library L1000 Kinase and GPCR Perturbations
Set type: genes differentially expressed after knockdown, knockout, mutation or overexpression of the named gene
Resource: https://clue.io/

Up-regulated or higher (300):
GSC2, KIR3DL1, VENTX, LINC00837, OR7E87P, FBN2, PSORS1C1, STATH, OR7C1, GTF2A1, MTMR3, TLX2, TECTA, PCDHA6, ERBIN, HNRNPAB, OR2W1, GNAQ, RBMS2, GCM2, S1PR5, PYCARD, LY6G6E, OTUD4, RXFP3,
SEPTIN6, TSBP1, ICE2, UBA5, RFPL1, GRM3, GFRA1, LOC100507164, GPR4, SLC25A14, PHF7, IMPG1, DOC2B, PYY, ECH1, LILRA1, APRT, SLC26A1, HCRTR1, WNT3, FGF8, LBX1, PPP1R37, TIMM17A, KCNJ14,
PRM1, ACOXL, SHANK1, GDNF, H2BC11, ALPK1, VENTXP1, RBM10, RNASE1, POU3F2, ZNF7, MGC2889, PRKACB, CD44, DDR1-DT, SOX14, TYMS, MAML1, MLLT1, MAP4K5, ANKRD36BP2, KLHL4, GOLGA2P5, SLIT3, OMG,
MBTD1, CFHR5, SPTLC3, ZPR1P1, KRTAP9-9, XRCC4, IL4, MTMR7, PAK5, SMG7-AS1, HLA-DRB4, LIPG, TTC21B, C1QTNF1, PPP1R7, RFX3, GNPTAB, ARHGAP28, GRIP1, RAD52, GPR85, GART, FBXO11, ZNF81, SMC6,
WSCD2, ZNF80, ZNF516, RPE65, NRDE2, NF1, USP53, MEP1A, SCN8A, ZBTB33, HES2, C8ORF60, MGC13053, FAM182B, UBA6, LRRC3, ITIH4, SOX18, URB1, ZFP2, SCN9A, SMR3A, RBM25, TBPL1, PBOV1,
PAPOLB, ANP32E, LOC100127886, FLJ11292, SMG6, TEX12, SPIDR, TIGD6, DKFZP547G183, TAS2R3, EFR3B, ADAM18, LPAL2, SPICE1, INSL6, CDY1, POLDIP2, PCDHGA8, MLNR, PROX1, HSD17B3, LOC1720, PSMC3IP, GPR17, KLHL35,
TUB, KRTAP2-4, ITGA9, EXOC7, ENTPD1, ACLY, H4C7, SSTR5, PLP1, OVOL2, IL23A, SLC25A30, ICAM3, GNAI3, CDKL5, GLRA3, MRPS27, FMO6P, BTG4, NPVF, DNAJC28, SSX7, CMA1, CLCA3P, GRK4,
RADX, RPIA, LOC100272228, CTNNA1, SLC4A5, ZNF355P, PEX16, SPIN2A, NRXN1, TSSK2, NOX3, CRB1, KANSL3, PIP4K2B, PSG3, N4BP2L2-IT2, CATR1, MAPK4, LTF, PRKN, CYP2R1, KLK15, EPCIP, RPL37A, TBX10,
CHRNA4, WDR43, NOVA1, PCDHGB6, DNAAF11, RARS1, RNF19A, ELOA2, ATG2B, LOC647070, ZNF674, MYO1F, BPHL, LINC00588, PHAF1, EXOC6B, TTTY2, MKNK1, ZNF471, PRKDC, CCAR2, DNAJA3, KLHL12, TAPT1, TRPC5,
BPNT1, NME8, CPN2, MYRF, AP4E1, TMEM143, GPR21, RARS2, NUDC, TAF1, LOXL1, DROSHA, RAD21L1, TSPAN2, RAB9BP1, POU6F2, CCNP, RBM26, TREML2, PTH, IFNA16, HLA-DMA, BLK, MAGIX, SPRED2,
PPM1F, MYO7B, OGT, SH3GL3, ZNF667, NEUROG2, BTN2A3P, LIMD1, TAAR3P, GFOD2, TACR1, TAF7L, TEF, RFPL3S, MIP, NPHP1, DDX49, SPATA31F2P, ZNF41, ADGRL3, XCR1, DDX52, ATXN3, FBXO4, ALX4,
ERC2-IT1, GPR6, DIPK2B, ATR, CFP, TNNI3K, TTC22, CLEC2D, ZNF440, ODF2, CCL17, PRKACG, NBEAL2, SORBS3, TNP2, RAVER2, EFNA2, PPY2P, TRMT44, FASTKD3, HOXB8, PPIAL4A, IFNA8, CIITA, NEK7

Down-regulated or lower (300):
A4GALT ACTL6B ADAM19 ADAP1 ADGRD2 AFTPH AGFG1 ALOXE3 ANP32CP ANXA7 ARHGAP10 ARMCX4 ARPIN ARR3 ARSD ATF7IP ATP2B4 ATP6V1E1 AVL9 AVPI1 BCL2 BICDL1 BRD7P3 C11orf16 C1orf159
CARD10 CAV3 CCDC40 CCDC82 CCDC9 CDH15 CDH22 CDIPT CDK19 CDK4 CDKN2A-AS1 CEMP1 CFAP410 CHAF1B CHEK2 CHIA CHRNA9 CHRNE CLBA1 CLCN1 CLDN4 CLOCK CNKSR1 CNKSR2 CNPPD1
CNTNAP2 COL7A1 CORT COX8A CRH CRHR1 CRTC1 CTF1 DDX24 DNASE1 DNM1L DNM2 DNTTIP2 DOK3 DSCAM DTX3 DXO E2F5 EGOT ELAVL3 EPN2 EXTL1 FAAH FAM182A FAM3A
FAM66D FKBP6 FNDC8 FOLR1 FXR2 GAL3ST1 GAN GATA1 GBA1LP GCHFR GCNT1 GDAP1L1 GDF15 GGA1 GIPC1 GIPR GIT1 GK GLB1 GLP1R GNS GP1BB GRIP2 GRM4 GSTM2
GTF2A2 GTPBP1 H2BC12 HAAO HDAC7 HDGF HERC3 HGC6.3 HIC1 HMGB1 HOXA4 HOXC5 HRK HSPA8 HTR5A HTR6 HUNK IDI2-AS1 IHH IKZF4 IL13 INKA2 IST1 KCNH1 KCTD17
KIF1C KIF24 KIFC3 KMT5B KRT38 LARP6 LEMD3 LGALS13 LGALS2 LGALS3BP LHX5 LIF LIM2 LIN7B LINC01565 LMAN2L LOC254896 LOC730101 LOC80054 LY6D LZTR1 MCM6 MED8 MGAM MIA2
MORN1 MOSPD3 MPPED1 MRPL40 MRPS16 MRPS34 MTDH MTHFR MUC5AC MUS81 MYH14 MYO1A NAA15 NAT8B NCAPH2 NEU2 NEUROD4 NOX5 NPAS1 NRDC NRF1 NUCB1 NUCKS1 NUP107 OASL
OBSCN OGG1 OR1A1 OR3A3 OSBPL10 PAX5 PCDHB11 PCYT1B PDE6H PDX1 PIK3R5 PLAAT2 PLCD1 PLCG1 PMS2P2 POP7 POU2F2 PPARD PPFIA3 PPL PPP1R11 PPP2R5B PQBP1 PRKRA PROZ
PSPN PTGDR2 PTPA PTPRS PYGB RABIF RASSF7 RBL1 RBM17 REC8 RECQL4 RER1 RHEB RHOBTB3 ROR1 RPL10L RPL12 RPL27 RPL29 RPL30 RPL9 RPN2 RPS24 RPS27A RPS3
RTEL1 SAA3P SCTR SDK2 SEC24C SECISBP2L SEMA7A SERGEF SF1 SH3GL1 SHPK SKP1 SLC12A9 SLC15A2 SLC22A6 SLC2A1 SLC37A4 SLC49A3 SLC9A5 SMPD1 SPEN SRP54 ST6GALNAC2 STAG2 STAT2
STOML1 STUB1 SULT4A1 SYNGR1 TAX1BP1 TCL1B TEX10 TFG THOC2 THRA TIMELESS TLCD3A TLE6 TMCO1 TMEM160 TMEM184C TMEM41B TMPRSS15 TNFSF9 TNMD TOM1 TPRA1 TPT1 TRBV10-2 TRGV5
TSPAN9 TTC38 TUBA8 TUT1 UBE3C UBOX5 UEVLD UFD1 UGGT1 UNKL URM1 USP19 UXS1 VCX2 VPS51 VWA7 WNT8B YIPF2 ZFHX2 ZFP64 ZMIZ2 ZNF267 ZNF358 ZNF771 ZWILCH
